Perturb_5951_KD_RBM12B_SRP271175
Homo sapiens, Harmonizome dataset PerturbAtlas Signatures of Differentially Expressed Genes for Gene Perturbations

KD perturbation targeting RBM12B in fibroblasts BJ cell line (Study accession: SRP271175) (PerturbAtlas)

Set type: gene perturbation
Association: gene-gene perturbation associations by differential expression of gene A following perturbation of gene B
Measurement: gene expression by RNA-seq

Increased expression (100):
FBXW7, YTHDF3, GABPA, ITPRID2, RB1, FCHO2, CNST, ANLN, DDX3Y, COL10A1, LYSMD3, ITGAV, KCNH8, PHTF2, BTBD3, KIT, VIRMA, SAMTOR, RELCH, CLTC, JAK2, LIN7C, FAR1, RNMT, SEC24B,
ATE1, SERPINB2, MON2, SEMA3C, TRPC1, TWSG1, DPY19L4, TTC21B, SKIC3, TRHDE, TLR4, ADGRL2, FEM1B, CGGBP1, SCRN1, CCND2, PRRG1, FAM91A1, ARHGAP19, CACNA2D1, FGL2, NUP205, SMARCAD1, ZBTB26, CCL14,
BACH1, IPO11, MED23, MLF2, IPO5, CLASP2, ZZZ3, CAND1, ZNF525, DOCK7, KITLG, KIF11, ANKRD28, FRAS1, PUM2, FSD1L, ZBTB33, HEATR5B, NUP160, MIER3, SUCO, NEGR1, FHIP2A, KCNK2, ATAD2,
SCN3A, CTTNBP2NL, PJA2, FRS2, FEM1C, RRM2B, IDE, NRAS, CD2AP, STAG1, UBA6, MEF2A, GNA13, ALCAM, LIN54, ABCC9, PCNX4, ZMYM2, STK38L, MMP16, PRKAA1, TBC1D4, PTGS2, HACE1, AP4E1

Decreased expression (100):
AGT ALDOA PPP1R14D PRODH HEPH SGK2 S100A3 CFB CLDN2 DIO1 JUND NNMT GJB1 RNF186 TMT1B IL32 TMEM37 LMF1 LAD1 RAB24 ABRACL REEP6 SERPINE2 IL2RG FOLR1
DLK2 MUC21 ELF3 TRAPPC8 CAMK2N1 HPR GPD1 CEACAM1 GCHFR PIGZ TRPM2 EHHADH KRT18 AKR7A3 ALDH6A1 F11R SLC6A13 FUT6 EFHD1 ANKS4B CES1 TM4SF20 MUC12 RAMP1 CXCL16
PSMB10 BST2 AIF1L POLR2L PLAAT3 APOL1 EPS8L3 CTSB BLOC1S1 RRBP1 ACY1 SLC2A5 HMOX2 SAA1 WIPF3 S100A1 EIF4EBP2 SERPINE3 PIP BDKRB1 GCNT3 ANKRD11 SHOX2 PLA2G12B KHK
SERPINA1 DHRSX MTTP PTMS COX7A1 NHERF4 FCER1G CYP4F12 KRT78 POLDIP2 ART5 F10 C6orf132 BLOC1S3 ARL6IP5 CTSA NR0B2 FABP1 GPX4 TAT UGT1A9 CD99 FTH1 PTGES ARRB1
